Organism: Mus musculus
Source: Enrichr library Ligand Perturbations from GEO
Set type: genes differentially expressed after treatment with a ligand
Resource: http://www.ncbi.nlm.nih.gov/geo/

Up-regulated or higher (361):
Perp Xbp1 Psat1 Lgals7 Ndufa11 Ubc Inmt Trim28 Psmb6 Snrpd2 Ranbp1 Cdc42 Psmb3 Psmd7 Laptm4a Ahsg Akt1 Inhbb Tubb6 Scgb1b27 Hsp90b1 Gadd45a Rplp0 Taf9-ps Amd2
Bglap3 Cct8 Sfn Gadd45g Maged1 Errfi1 Krt10 Ltbp4 Slc25a4 Ier2 Mup3 Rrbp1 Rps19 Tmed2 Nhp2 Ppa1 Ssrp1 Eif3g Anxa2 Igfbp6 Hbb-b2 Lmna Atp11a Apod Tpm4
Tubb5 Msmo1 Tmed9 Hspa1b Gorasp2 Actb Tle3 Nucleolin Krt13 Ran Eif3c Atp5c1-ps Manf Morf4l2 Arf4 Psma2 Rbm3 Mad2l1 Saa3 Phb2 Ppp2r1a Vasp Mup4 Trp63 Banf1
Sec61b Gpx3 Anp32b Utp4 Sypl1 Plpp3 Acta2 Cyc1 Psmc6 Rbm8a Hspe1 Sar1a Polr2f Tmem119 Timm13 Serpinh1 Tpm1 Sec61g Ambp Apex1 Pnp Dscaml1 Cdc37 Mdh2 G6pdx
Cps1 Fgb Eif4a2 Rpl34 Eif1 Wdr43 Npm1 Sprr1a Cyp3a16 Prmt1 Snu13 Vapa Rpl7a Nop16 Snrpd3 Krt1 Mt2 Nsun2 Nop58 Srm Psma7 Gars1 Rabac1 Pdia3 Gps1
Atp1b3 Rps6 Rps24 Pcbp1 Mir686 Serpina1e Serpina1a Hbb-b1 Micos10 Mat2a Cct5 Brk1 Hmgcs1 Timm23 Rps23 Serpina1c Cyp3a11 Morf4l1 Ddx21 Mgp Htra1 Gjb2 Klf4 Ywhaz Degs1
Ly6d Tuba1a Hspa9 Sumo3 Rbbp7 Erh Krt4 Ppm1g Rrs1 Txn1 Ftl1-ps2 Snrpe Calu Serping1 Ostc Idi1 Ldha Gas5 Sec61a1 Actn1 Fbl Hspa8 Cct3 Crabp2 Hsp90aa1
Fga Arhgdia Sprr2a1 Mrfap1 Csrp1 Tsr1 Tram1 Tuba1c Pkm Sf3b6 Ssr3 Polr2h Ppp4c Park7 Plp2 Eif3d Sqle Aimp2 Hspd1 Ahcy Cd24a Myh11 Hint1 Ube2n Rpl22l1
Apoc1 Uba2 Rplp1 Nop2 Lsm7 Hspa5 Csnk1a1 Hp Padi1 Mrps34 Cops6 Ctnnb1 Col6a2 Gsk3a Iars1 Hnrnph1 Atp5f1a Serp1 C3 Hdlbp Sec13 Pzp2 Fdft1 Rps27rt Serpina1b
H2az1 Gsto1 Atf4 Wfdc2 Sparcl1 Fxyd3 Creld2 Bzw2 Rsl24d1 Cnn1 Magoh Actg2 Rps2 Apoa1 H3f3b Psma3 Col6a3 Rps27a Polr2m Ppid Krtdap Ctps1 Gapdh Timp3 Lrrc59
Fabp1 Erdr1x Plk2 Jtb U2af1 Mt1 Krt7 Prdx1 Fbln1 Acta1 Krt6b Snhg1 Nars1 Slc39a7 Cnbp Rpl18 Cd63 Col6a1 Psmd6 Cpe Atp6v0c Slc35b1 Nop56 Hnrnpd Nutf2
Eif6 Gc Pkp1 Fkbp4 GM19286 Lgals3 Hnrnpk Ampd3 Impdh2 Abce1 Rraga Cltc S100a6 G3bp1 Ifrd2 Ybx3 Sprr2b Azin1 Pcna Hsph1 Gsn Dsp Matn2 Ltf Kng1
Elob Cstb Ptges3 Ptma Tomm5 Plg Eif2s1 Psma6 Wdr77 Gnl3 Cct7 Slc7a5 Fgg Arf1 Ppp1r14b Tra2b Scd2 Eif3j1 Gnb2 Hprt1 Rpl41 Psmc2 Krt19 Skic8 Calm4
Krt6a Pno1 Psca Gsta4 Thbs2 Hif1a Atp1a1 Uqcrc1 Ssr2 Tuba1b Tpi1 Dnaja1 Arl1 Emg1 Rars1 Gas6 Dynll1 Hpx Anxa8 Cct4 Saa2 Adh1 Gja1 Eef1a1 Srsf2
Stip1 Krt17 Gng12 Tars1 Gtpbp4 Alb Bcat1 Gm11847 Hnrnpa2b1 Ldlr Etf1

Down-regulated or lower (239):
Chpt1, Clk1, Eci1, H2-Ab1, Cd47, Pnrc2, Rps5, Myadm, Pdcd4, Itm2c, Rpl3, Comt, Svil, Thrsp, LOC381765, Pgm2, Cd79a, Rpl36, Smpdl3a, Rpl37, 6430706D22Rik, Ap3s1, Sun2, Cog6, Sat1,
Selplg, Rps10, Gnai2, Sparc, Shisa5, Ppia, Ly6e, Ablim1, Snx3, MARC2, Fasn, Maf1, Ifi27l2a, Bscl2, Fam107b, Cd74, Bri3, Lipe, Gm6570, Adipoq, Retn, LOC100043921, Rpl8, Rpl19, Akr1a1,
Cidec, Iglc2, Dock9, Postn, Dpt, AW112010, H2-Eb1, Igkv6-15, Hmgn1, Pck1, Hadh, Cox6a1, Cd14, Cd53, Plbd1, Xist, Sod1, Ptprcap, Ndufa7, Lamp1, Mfge8, Rac2, Rack1, Mxd4, Gstz1,
Cox7c, Trav9d-3, Macf1, Ccl5, Ccng2, Acadm, Ms4a1, Cfd, H2-Aa, Glycam1, Cytip, Npc2, Cyp4b1, Ndufb5, Itm2b, Acp5, Sft2d1, Ypel3, Nnat, Mgst1, Krtap5-1, Uqcrc2, Dbi, Igkv6-23, Cst3,
Tmod3, Adipor2, Dync1h1, Tspo, Sesn1, Gbp7, Cdh5, Anxa5, Cd1d2, Cd19, Mrpl30, Cdo1, Hcfc1r1, Me1, Gm15772, Myl12b, Cavin2, Ybx1, Acsl1, Ifi27, Rpl6, Rflnb, Gimap4, Alas1, Irf9,
Tpt1, Mup1, Eid1, Tkt, Tmem176b, Adig, Nek7, Rere, Papss1, Hsd17b11, Pdxk, Acaa2, Pnpla2, Rps11, Ctss, Ltb, Plin4, Cmbl, Ndufs5, Plac8, Cd79b, Aoc3, H2-T22, Txnip, Lcp1,
Lpl, Calm1, Amy1, Scd1, St6galnac2, Ahnak, Chd4, Rpl27a-ps4, Rmnd5a, Napsa, Col4a2, Pabpc1, C4a, H2-K2, Yipf4, S100a11, H2-D1, Cyb5a, Cd1d1, Ctdsp2, Lpp, Irf4, Ech1, Arhgdib, Rtn4,
Cebpa, Rsrp1, Anxa6, Apbb1ip, Fmo1, Cd52, Gm11353, Ralbp1, Mef2d, Myh9, Chchd10, Rps3a1, Ces2g, Ca3, Cyp2e1, Pcbp2, Rpl21, Tgtp1, Tmsb4x, Igkc, Jund, Hadhb, Slc27a1, Rps7, Irf8,
Tpp1, Tef, Rpl23a, H2-K1, Tmsb10, Ly6a, Slc12a2, App, Rps3, Ece1, Thy1, Rps18-ps6, Hk1, Ces1d, Ifi211, H2-Q7, Arxes2, Crlf3, Rpl28, Rps16-ps2, Rhob, Serinc3, Aco2, Ubb, Psmb8,
Rnf141, Zfand6, Cav1, Mpp1, Gm10845, Ptms, Irf1, Mknk2, Lyz2, Rpl7, B2m, Crip1, Rin2, Lpin1

Set: 17beta-estradiol_mouse_vagina_GSE6931_ligand:88
Study: GSE6931
